Gene set: butylscopolammonium
Species: Homo sapiens
Database: Harmonizome dataset LINCS L1000 CMAP Chemical Perturbation Consensus Signatures
Set type: small molecule perturbation
Association: gene-small molecule associations by differential expression of gene following small molecule perturbation
Measurement: gene expression by L1000 assay

Increased expression (3):
CASK, ISOC1, BID

Decreased expression (7):
- TIMP2 (TIMP metallopeptidase inhibitor 2)
- SIK1 (salt inducible kinase 1)
- USP6NL (USP6 N-terminal like)
- TRPM1 (transient receptor potential cation channel subfamily M member 1)
- AKR7A2 (aldo-keto reductase family 7 member A2)
- STXBP1 (syntaxin binding protein 1)
- NR4A2 (nuclear receptor subfamily 4 group A member 2)
